Gene set: Genes Up-Regulated In NES144 Changed Genes In Cerebellum Of 4 Mon A39 HD Mice GSE3248
Species: Mus musculus
Database: Enrichr library HDSigDB Mouse 2021
Study: GSE3248
Set type: gene signatures collected for Huntington's disease research
Resource: https://www.hdinhd.org/

Genes (11):
- Marcks (myristoylated alanine rich protein kinase C substrate)
- Basp1 (brain abundant, membrane attached signal protein 1)
- Cdkn1c (cyclin dependent kinase inhibitor 1C)
- Cidea (cell death-inducing DNA fragmentation factor, alpha subunit-like effector A)
- Calb2 (calbindin 2)
- Cbx4 (chromobox 4)
- Alcam (activated leukocyte cell adhesion molecule)
- Uchl1 (ubiquitin carboxy-terminal hydrolase L1)
- Rpl37rt (ribosomal protein L37, retrotransposed)
- Hspa2 (heat shock protein family A (Hsp70) member 2)
- Psme1 (proteasome (prosome, macropain) activator subunit 1 (PA28 alpha))
